Organism: Rattus norvegicus
Source: Enrichr library DrugMatrix
Set type: genes differentially expressed in rat or human cells and tissues after a compound
Resource: https://ntp.niehs.nih.gov/drugmatrix/

Up-regulated or higher (305):
Abcb11 Abcb6 Abcc2 Acaa1b Acaa2 Acsl3 Acsl4 Acsm2 Adh1c Adi1 Adora3 Adtrp Ahcy Aifm1 Akap4 Akr1c14 Akr7a3 Akt1 Alas2 Aldh3a2 Ap2m1 Apcs Apoa2 Apoa5 Apoc1
Arg1 As3mt Asgr1 Atp5mc2 Baat Banf1 Birc2 Bkgd Bola1 Bpnt1 Bri3 C1qbp C1qc C4bpb C9 Camk1 Cand1 Canx Capn15 Cavin3 Cd36 Cd8b Cdo1 Cela1 CES5
Cfi Cisd1 Cmpk1 Copb2 Cops6 Cops9 Cox14 Cox19 Cp Cpn1 Cpt1a Creg1 Crot Cstb Cth Ctsl Ctss Cyb5a Cycs Cyp1a1 Cyp2c11 Cyp2c6 Cyp2f4 Cyp3a23-3a1 Cyp51
Dcxr Ddc Ddx27 Dhdds Dlat Dmgdh Dnase1l3 Dus1l Dusp7 Ebp Eif3h Emc3 Enpp2 Ephx1 Fabp7 Fads1 Fbxw5 Fcgrt Fetub Fkbp1a Fmo1 Fmo5 Foxa2 Ftcd Fth1
Gadd45a Gamt Gch1 Gda Gemin6 Gfm1 Gjb1 Glod5 Glyatl2 Gnptg Golga7 Grpel1 Gstm1 Gusb Gys2 Haao Hacl1 Hadh Hadhb Hdac1 Herpud1 Hmg20b Hmga2 Hmgcs1 Hnrnpk
Hpn Hprt1 Hsd17b12 Hsd17b2 Hsd17b6 HSD3B Hspa8 Icam1 Iftap Igfbp2 Il1rap Inhbe Insyn1 Irf9 Itih4 Klf9 Pnp Klkb1 Laptm4b Lhpp LOC679725 Lsr Macroh2a1 Maob Mdh2
Mgat3 Micos10 Minpp1 Mlycd Mrfap1 Mrpl28 Mrpl9 Mrps33 Mrps7 Msmo1 Mst1 Mvd Mvk Myo1b Ndufa5 Ndufaf3 Ndufb11 Ndufs7 Nedd8 Nherf1 Nme1 Npc2 Npm1 Nptxr Nqo1
Nr1h3 Nupr1 Osbpl9 Osgin1 P4hb Pabir1 Pawr Pbld1 Pccb Pdf Pdia4 Pemt Pfdn1 Pfkfb1 Pgam1 Pgk1 Phb2 Pitpnb Plaat3 Pnrc2 Pon1 Ppp1cb Ppp4r3a Prdx1 Prdx4
Proc Prodh2 Prph Psma6 Psmb10 Psmd9 Psme2 Psph Ptgis Pyroxd2 Qprt Rab11a Rab29 Rack1 Rbis Rbm8a Rdh11 Retreg1 Retsat RGD1561181 RGD1564906 RGD1565157 Rnf128 Rnf139 Rnf5
Rnf7 Rpl10 Rpl10a Rpl12 Rpl29 Rpl32 Rpl6 Rps15 Rps19 Rps3a Rps6 Sar1b Sc5d Sdf4 Sec11a Selenbp1 Selenof Selenop Selenow Sephs1 Serp1 Serpina10 Serpina3m Serpina3n Serpind1
Shfl Slc10a1 Slc25a20 Slc25a30 Slc27a2 Slc2a2 Slc35b3 Slc37a4 Slc40a1 Slc6a13 Slpi Smim14 Smim7 Smpd1 Snx3 Sod1 Sod2 Sparc Spats2l Spp2 Srd5a1 Srsf11 Ssna1 Stat3 Suclg1
Sult1e1 Sult2a1 Tacr1 Tbce Tcp1 Tfrc Tgfbr1 Timm13 Timm23 Tmed10 Tmed2 Tmem14c Tmem256 Tprg1l Tpsb2 Trappc2l Tst Ttn Tuba1b Tubb4b Ube2b Ugdh UGT1A6 Ugt2b15 Urah
Urod Use1 Vkorc1 Vps29 Ywhah

Down-regulated or lower (295):
Slc19a2, Eci3, Mrpl15, Pck1, Anp32a, Tmbim6, Ccl6, Comt, Pxmp4, Zfp110, Ssx2ip, Zfp354a, Mrps5, Gnmt, Rps11, Ces1c, Map2k5, Srrm2, Anpep, P2ry2, Orm1, Fbp1, Gjd2, Perp, Fgb,
Csad, Rdh5, Ephx2, Gpha2, Son, Ubl3, Litaf, Kctd6, Wfdc2, Rtcb, Hp, Tmem150a, Acox2, Cbs, Sert1, Gsta3, Bckdhb, Inpp5b, Cyp2e1, Eif5, Atp5f1a, Rnase4, Hoga1, Rpl39, Psma4,
Arap1, Pnrc1, Ppp1r3c, Septin9, Rps17, Eef1b2, Pts, Pdlim1, Dhtkd1, Agt, Echs1, Tarbp2, Fads2, Dexi, Csrp1, Rrbp1, Col6a1, Xylb, Mat1a, Smad5, Pdia5, Eif2s2, C5h1orf210, Hebp1, Mrps35,
Ubl4a, Gk, Hal, Pttg1ip, Lrp1, Vtn, Creld2, Idi1, Fahd2a, Otc, Ppa1, Lcat, Tars1, Slc25a10, Rrp7a, Serpina11, Dynlt3, Stard10, Lactb2, Sephs2, Larp4b, Eif4g2, Tram1, Tspan31, Rad23b,
Ei24, Abi1, Hspa5, Dnajc3, Rpl23, Ang, Rps8, Chdh, Fasn, Tat, Pcbp1, Timm10, Dpys, Zfp36, Mtor, Tsc22d1, Cmbl, Erp29, Acta2, Ets2, Gls2, Cisd3, Mtarc2, Sdc2, Tob2,
Ugp2, Jpt2, Myh9, Rbp1, Lipc, Prkd3, Phlda3, Azgp1, Plau, Serping1, Ibsp, Depp1, Gsta2, Cdip1, Cyp7a1, Amfr, Esd, Sigmar1, Dhrs11, Tm4sf4, Txn1, Msrb1, Tmem205, Samm50, Nfe2l2,
Gstt3, C3, Atp5f1d, Clic2, Dab2ip, Eef1g, Eef2, Abhd2, G6pc1, Bach1, Isyna1, Pgap6, Abca8a, Hrg, Tsc22d3, Acox1, Acly, Hspe1, Trap1, Dgat2, Rarres2, Tsku, Ldhal1, Optn, LOC302085,
Shmt2, Pdia3, Mbl1, Grhpr, Pgrmc2, Ca3, Serpina3c, Fam120a, LOC100125365, C18h18orf32, Atp5f1c, Egfr, Rita1, Zfp36l1, Sdhb, Fam98a, Tor1a, S100a16, Nit2, Plaa, Cdc42, Arhgef7, Cyp3a18, Acsl1, Sec22b,
Abcc6, Gc, Stac3, Ndufb7, Alb, Cyp2a2, Srsf5, Lypla2, Glul, Ece1, Mfsd2a, Akap17a, Fyttd1, Col18a1, Ltap1, Tgoln2, Pxmp2, Asic3, Id2, Secisbp2l, Ran, Tbca, Ndufa3, Pacc1, Mgat4b,
Pah, Ttc13, Helz2, Hectd1, Lage3, Cyp4f6, Apoe, Psme1, Ciao2a, Gbe1, Ndufb8, Fbxo9, Mif, Smpdl3a, Slco2b1, Gspt1, Mrpl53, Rida, Kdelr2, Psmb4, Cyp2c22, St3gal6, Acadm, Plg, Clpx,
Upb1, Ctsc, Pigr, Atp5mc1, Mpc1, Manf, Nit1, Stt3b, Insig2, Cpb2, Crem, Psmb3, Kcna2, Papss2, Amacr, Mrps16, Trappc13, Itih3, Cyp1a2, Cdc50a, Rpsa, Fabp1, Isca2, Psma2, Hao2,
Adipor2, Oaf, Diaph1, Nek7, Nme2, Cd302, Vps51, Luc7l2, Tmem176a, Atp5mc3, Cd74, Dusp11, Ldha, Gnpnat1, RGD1565889, Cox7b, Mgst1, Nrep, Vrk3, C5l1

Set: Promazine-100 mg/kg in Corn Oil-Rat-Liver-1d
